Organism: Homo sapiens
Source: Harmonizome dataset LINCS L1000 CMAP Chemical Perturbation Consensus Signatures
Set type: small molecule perturbation
Association: gene-small molecule associations by differential expression of gene following small molecule perturbation
Measurement: gene expression by L1000 assay

Decreased expression (1):
MAMLD1

Gene set: kifunensine
